Organism: Homo sapiens
Source: Harmonizome dataset LINCS L1000 CMAP CRISPR Knockout Consensus Signatures
Set type: gene perturbation
Association: gene-gene associations by differential expression of gene A following perturbation of gene B
Measurement: gene expression by L1000 assay

Increased expression (249):
AMIGO2, GSDME, NFKBIE, BHLHE41, CAMK2N1, KRT7, RARRES1, MEF2C, S100P, QPCT, APOD, MAF, PRAME, COL4A5, ZBTB38, SEMA3C, TPM2, KRT81, GNAS, BCHE, PRKCA, VLDLR, NRCAM, PMEPA1, ABCG2,
CHP1, AKR1B10, PTHLH, MLLT3, RB1, ITGA3, HSD17B11, CST1, TM4SF20, IFI27, MYBPC1, MAGEA3, SCPEP1, DIPK1A, PRG2, VEGFA, SMAD3, COL4A6, ITM2A, CYP24A1, LGALS1, FNDC3B, ENC1, SRPX, GJA1,
INAVA, SIK1, GOLGA8A, ACTG2, GUSBP3, PCNA, GPM6A, KRT23, ITGB4, DMD, PRNP, SH3BGRL, ZMAT3, KYNU, LAMC2, KRT14, AKT3, FCGBP, WIF1, SAMD4A, CCND2, TARBP1, CCN2, GOLGA8H, PDE8B,
AKR1B1, NEBL, ABCA1, NCAM1, ATXN1, TCN1, CRYAB, LPAR6, CDC42EP3, SMARCA2, PDE4B, SRC, COL7A1, PLAT, RUBCNL, CHST11, SLC22A3, KCNN4, SLC16A4, SPOCK1, DES, CEACAM1, CKAP4, ARID4B, ABHD4,
SNHG14, PBX1, CXCL11, PNMA8A, SLC2A5, SNAP25, TNFAIP3, RGS1, ACTA2, MSMB, OAS1, NPIPB3, PLXNA1, KRT20, BBX, PADI2, CASP10, OPTN, ADAMDEC1, PDE4D, SERPINB8, TNFRSF17, OLFML2A, MMP7, PIP5K1B,
XIC, EDNRA, WT1, MSRB2, HACD1, GABRP, JAG1, NELL2, DMTF1, EDN3, IER5, NT5E, CHGB, OLFM4, GALC, RIN2, ANXA1, SEMA6A, SSPN, GCNT3, TP63, ITGAM, BCL3, GABRA5, FHL1,
POLDIP2, PNMA2, TBX3, ZEB2, PCDH9, GSN, FYCO1, EGR2, CHRDL1, MAOA, EHBP1, DUSP10, FHOD3, LCN2, UPK1B, LGALS3BP, CDH17, SORBS1, GSDMB, FN1, LRRN3, USP32P2, MBOAT7, ADO, ANOS1,
SYNM, COG5, NOP53, MIA, SRGN, CNTN1, GPX2, TNNC1, HMGA1, POPDC3, NR0B1, IL1B, LIMK2, ZNF580, RASSF2, RFNG, DOCK4, TKTL1, TGM2, CD58, COG7, NEDD9, AP1S2, DKK3, ATF4,
CES1, ADAT1, ZBTB35, COL5A2, ZEB1, ADGRG6, CLC, FGF1, GABARAPL1, KCNJ16, VNN1, NR1D2, HDAC9, IMPDH2, IGF1, MICAL1, ATRN, GLRB, SI, RCBTB2, TCEAL2, EOGT, DHRS9, DNAJC6, GASK1B,
SLC7A7, CST4, RNASE3, SLC7A5, IRS2, IRF1, AMPD1, PHACTR1, KRT5, TSPO, JUP, ETHE1, IL2RG, MS4A3, TM6SF1, NPAS2, CCK, YBX3, GFAP, LRP4, YPEL5, ALDH3B1, EPS8L2, RAPGEF2

Decreased expression (250):
ADI1, CLU, HSPA1A, PRDX2, TMT1A, GLUL, STC2, PBK, GAL, IMPA2, IGFBP2, C4BPA, TFF3, CTNNAL1, RPA3, IFI30, ENPP2, SDC2, RHOB, DNAJA3, IGFBP5, ADD3, RAPGEF5, TLCD3A, MT1E,
POLR2D, ALB, SELENOP, CHI3L1, FOLR1, SC5D, ANPEP, TSC22D3, AURKB, CYB5A, CXCL12, ELN, NMU, CD55, EMP2, TFPI, GPC3, PDE2A, TMEM176B, CA2, TTR, INSIG1, CCNA2, IFITM3, IL1R1,
SERPINA1, LMNB1, ADIRF, C1R, SLC39A8, SERPING1, CLEC3B, DPP4, HOXC6, TTK, SPC25, TTC39A, APOA1, ASS1, TMSB15A, CPE, HPN, KIF20A, CCNE2, MFAP4, ITGBL1, APLP2, AGT, DHCR24, ZBTB18,
SIRT3, SLBP, CFI, MAD2L1, CRABP2, IFITM2, DCPH1, ENG, MED28, MCOLN1, CIT, CACNA2D2, HMGN3, RNASE1, FBLN1, TBL1X, GCH1, TACC3, NDC80, SLC19A2, ZNF423, STMN1, HACD3, SPARCL1, GINS2,
POLE2, DEPDC1, H1-0, KIF18B, ITGAE, HMGCS1, CGA, DLK1, IL7R, RASGRP1, SPINK1, OLFM1, CDKN1B, RAD23B, TACSTD2, AMBP, TK1, MSH2, APOBEC3B, ABHD3, CCN3, HMGB2, RAB20, H2BC9, BEX1,
IDE, RTN4, EGR1, DBF4, LSM5, TMEM70, DHRS2, TMEM176A, VCAM1, EPCAM, COL6A2, FGFR1, LCP1, EFEMP1, CFB, PRKAR2B, GAB2, TMEM106C, CISH, SPON1, ATP2A3, FRS2, BHMT2, IL17RB, CRISPLD2,
FKBP5, RBPMS, MMP2, ETS2, HILPDA, INPP5A, COQ8A, CPVL, CLDN3, SPAG5, ATAD2, RFC4, PEG10, NPTX2, CEP55, AK1, FOXD1, PXMP2, EPHX1, CPT1A, CD52, MAEA, MDK, RCAN2, ADSL,
MPC2, BLTP2, ENOPH1, RMI1, XBP1, NEK2, GSTT1, HMMR, CD320, DLGAP5, CDH1, SCGB2A1, RACGAP1, NCAPH, MED21, PF4, FKBP1B, PCSK6, ATP6V1B2, MSMO1, CITED2, TMEM131L, CACYBP, CALCA, GUCY1A1,
ECT2, GPR20, NDC1, HMGB1, SPINK5, TRAPPC2L, CAPN1, STK39, SYNE3, LRPAP1, PIMREG, PLIN2, NSD2, TRMT5, S100A14, RAP1GAP2, MB, LSM6, LYZ, CASP4, SLCO4A1, CBX1, RPP30, ECHDC1, TMPO,
SFTPC, SHMT1, RFC2, VTN, SCGB1D2, EZR, RFC5, VWF, LTBP1, REC8, ADCY9, CYFIP2, MKI67, STIP1, PEX3, CDC6, GSTA1, SKP2, HUS1, PITPNC1, GCHFR, OIP5, TIMELESS, E2F8, AMDHD2

Gene list: POLR1B
polymerase (RNA) I polypeptide B, 128kDa. Eukaryotic RNA polymerase I (pol I) is responsible for the transcription of ribosomal RNA (rRNA) genes and production of rRNA, the primary component of ribosomes. Pol I is a multisubunit enzyme composed of 6 to 14 polypeptides, depending on the species. Most of the mass of the pol I complex derives from the 2 largest subunits, Rpa1 and Rpa2 in yeast. POLR1B is homologous to Rpa2 (Seither and Grummt, 1996 [PubMed 8921381]).[supplied by OMIM, Mar 2008] (NCBI Entrez Gene Database, 84172)
Link: https://ncbi.nlm.nih.gov/gene/84172
